Organism: Homo sapiens
Source: Harmonizome dataset Tahoe Therapeutics Tahoe 100M Perturbation Atlas
Set type: drug perturbation
Association: gene-drug perturbation associations by differential expression of gene following drug perturbation
Measurement: gene expression by RNA-seq

Increased expression (100):
- PTMA (prothymosin alpha)
- HSP90B1 (heat shock protein 90 beta family member 1)
- ERO1A (endoplasmic reticulum oxidoreductase 1 alpha)
- HSPA5 (heat shock protein family A (Hsp70) member 5)
- GOLGA4 (golgin A4)
- GAPDH (glyceraldehyde-3-phosphate dehydrogenase)
- RPS6 (ribosomal protein S6)
- HSP90AB1 (heat shock protein 90 alpha family class B member 1)
- S100A6 (S100 calcium binding protein A6)
- ZNF292 (zinc finger protein 292)
- TMSB4X (thymosin beta 4 X-linked)
- ITGB1 (integrin subunit beta 1)
- SCD (stearoyl-CoA desaturase)
- RBPJ (recombination signal binding protein for immunoglobulin kappa J region)
- NAMPT (nicotinamide phosphoribosyltransferase)
- B2M (beta-2-microglobulin)
- MINDY2 (MINDY lysine 48 deubiquitinase 2)
- HSPD1 (heat shock protein family D (Hsp60) member 1)
- NPM1 (nucleophosmin 1)
- RPS8 (ribosomal protein S8)
- TPT1 (tumor protein, translationally-controlled 1)
- TXNIP (thioredoxin interacting protein)
- PABPC1 (poly(A) binding protein cytoplasmic 1)
- PGK1 (phosphoglycerate kinase 1)
- ADAM10 (ADAM metallopeptidase domain 10)
- KMT2E (lysine methyltransferase 2E (inactive))
- EZR (ezrin)
- DSCAM (DS cell adhesion molecule)
- LDHA (lactate dehydrogenase A)
- RPL11 (ribosomal protein L11)
- RPS19 (ribosomal protein S19)
- KDM3A (lysine demethylase 3A)
- RPL23 (ribosomal protein L23)
- PNISR (PNN interacting serine and arginine rich protein)
- RNF145 (ring finger protein 145)
- BNIP3 (BCL2 interacting protein 3)
- RTN4 (reticulon 4)
- ENO1 (enolase 1)
- TMEM41B (transmembrane protein 41B)
- RPL35A (ribosomal protein L35a)
- NAP1L1 (nucleosome assembly protein 1 like 1)
- RBM39 (RNA binding motif protein 39)
- EIF1 (eukaryotic translation initiation factor 1)
- NUP58 (nucleoporin 58)
- SMC3 (structural maintenance of chromosomes 3)
- HSPA9 (heat shock protein family A (Hsp70) member 9)
- PRRC2C (proline rich coiled-coil 2C)
- RPL26 (ribosomal protein L26)
- RPLP0 (ribosomal protein lateral stalk subunit P0)
- ZFAND3 (zinc finger AN1-type containing 3)
- RPS3 (ribosomal protein S3)
- DSTN (destrin, actin depolymerizing factor)
- MT2A (metallothionein 2A)
- RBM25 (RNA binding motif protein 25)
- GARS1 (glycyl-tRNA synthetase 1)
- QKI (QKI, KH domain containing RNA binding)
- HSP90AA1 (heat shock protein 90 alpha family class A member 1)
- RPL12 (ribosomal protein L12)
- RPL37A (ribosomal protein L37a)
- PPP2R2A (protein phosphatase 2 regulatory subunit Balpha)
- SET (SET nuclear proto-oncogene)
- TAF1D (TATA-box binding protein associated factor, RNA polymerase I subunit D)
- ARID4B (AT-rich interaction domain 4B)
- FTL (ferritin light chain)
- RPLP2 (ribosomal protein lateral stalk subunit P2)
- EEF2 (eukaryotic translation elongation factor 2)
- TXNRD1 (thioredoxin reductase 1)
- PFN1 (profilin 1)
- RPLP1 (ribosomal protein lateral stalk subunit P1)
- BNIP3L (BCL2 interacting protein 3 like)
- WAC (WW domain containing adaptor with coiled-coil)
- SMNDC1 (survival motor neuron domain containing 1)
- MATR3 (matrin 3)
- RPS12 (ribosomal protein S12)
- HNRNPU (heterogeneous nuclear ribonucleoprotein U)
- ROCK1 (Rho associated coiled-coil containing protein kinase 1)
- CDC73 (cell division cycle 73)
- RPL19 (ribosomal protein L19)
- SQSTM1 (sequestosome 1)
- RLF (RLF zinc finger)
- UBA6 (ubiquitin like modifier activating enzyme 6)
- TFG (trafficking from ER to golgi regulator)
- SERPINB1 (serpin family B member 1)
- RPL13A (ribosomal protein L13a)
- RPL31 (ribosomal protein L31)
- RPL36 (ribosomal protein L36)
- FXR1 (FMR1 autosomal homolog 1)
- RPS13 (ribosomal protein S13)
- SLMAP (sarcolemma associated protein)
- ADAM9 (ADAM metallopeptidase domain 9)
- SRP54 (signal recognition particle 54)
- KIF5B (kinesin family member 5B)
- UBE2D3 (ubiquitin conjugating enzyme E2 D3)
- LUC7L3 (LUC7 like 3 pre-mRNA splicing factor)
- NFAT5 (nuclear factor of activated T cells 5)
- RPS25 (ribosomal protein S25)
- RPL27A (ribosomal protein L27a)
- S100A9 (S100 calcium binding protein A9)
- HILPDA (hypoxia inducible lipid droplet associated)
- AKAP9 (A-kinase anchoring protein 9)

Decreased expression (100):
PDE4B, B3GALT1, RBMS3, PDE4D, BMP10, FOXP1, CPED1, GLI3, AHNAK, EGFR, VCL, SOX6, NBEA, INPP4B, GLI2, NPAS2, TTC28, IMMP2L, MYO5C, GSE1, ALDH1A2, DLG1, ENOX1, CRPPA, PDE7B,
INTS6, DPYD, BMP2K, CAMKMT, PRUNE2, FER1L6, ZNF438, SLC1A3, RFC3, TSC22D1, TAS2R14, GALNT5, UNC13A, DIAPH3, SDK1, NFE2L2, EFNA5, AGAP1, HDAC9, MICAL2, PDGFC, MTHFD1L, CUX1, AEBP2, NAV2,
GCNT1, PRELID2, PPM1L, PRG2, TNFRSF11B, SPRY4, BCOR, PKP4, GALNT10, TACC2, CYB5B, GNB1, SCLT1, PARD3B, LARP4B, APLF, COMMD10, TCF7L2, SH3TC2, XKR6, RAD51B, MACROD2, CREB5, FHIT, SLC5A3,
MKI67, ITGA10, CCND1, SEPTIN9, EPC2, TEAD1, AFG2A, PBX3, TIAM2, FAF1, FUS, ZEB1, BCL2, TRIOBP, ONECUT2, SLC38A2, RAB27B, LPP, CEP112, ZSWIM6, DHRSX, PLXNA2, ASPM, HEG1, ATP9B

Gene set: Loperamide (hydrochloride)_SNU-1
Loperamide (hydrochloride) perturbation in SNU-1 cell line (Tahoe Therapeutics)
